Organism: Homo sapiens
Source: Harmonizome dataset Carcinogenome Chemical Perturbation Carcinogenicity Signatures
Set type: small molecule perturbation
Association: gene-small molecule perturbation associations by differential expression of gene following small molecule perturbation
Measurement: gene expression by L1000 assay

Increased expression (27):
MYLK INPP4B RPL39L RPP38 NUDT9 ABCC5 CHMP6 ANO1 CEBPD UBQLN2 GSTZ1 MOK EPHA3 PRKCQ SNAP25 SSBP2 USP6NL PPARG HLA-DMA GPER1 CGRRF1 KLHL21 LCN2 CCNH KIF20A
GHR PRR15L

Decreased expression (16):
- LDHD (lactate dehydrogenase D)
- ENOPH1 (enolase-phosphatase 1)
- DNM1L (dynamin 1L)
- ZNF586 (zinc finger protein 586)
- DHRS7 (dehydrogenase/reductase 7)
- IARS2 (isoleucyl-tRNA synthetase 2, mitochondrial)
- BLCAP (BLCAP apoptosis inducing factor)
- FGFR4 (fibroblast growth factor receptor 4)
- HERPUD1 (homocysteine inducible ER protein with ubiquitin like domain 1)
- ZMIZ1 (zinc finger MIZ-type containing 1)
- ICAM3 (intercellular adhesion molecule 3)
- RFC2 (replication factor C subunit 2)
- GNAS (GNAS complex locus)
- NGRN (neugrin, neurite outgrowth associated)
- EIF5 (eukaryotic translation initiation factor 5)
- SUPV3L1 (Suv3 like RNA helicase)

Gene list: CRCGN013_HEPG2_24H:E09
ethylene thiourea 9.85 um perturbation at 24 h in HEPG2 (Carcinogenome)
